# hepatocellular carcinoma DOID-684 human GSE57957 sample 660

Organism: Homo sapiens
Source: Enrichr library Disease Perturbations from GEO
Set type: genes differentially expressed in disease samples or models against controls
Resource: http://www.ncbi.nlm.nih.gov/geo/

Up-regulated or higher (314):
MAT2A, ACMSD, ANXA2, PON2, COXFA4, SLC5A6, HSD11B1, RPL30, SQSTM1, CST3, RPL39, GSTM1, CAPZA2, SNX3, PPP1R11, SPARC, CNN3, F12, CD74, RPL4, GLMP, RPL9, CRYZ, RPS27A, AADAC,
UQCRQ, TMCO1, MYL12B, AKR1C2, PAGE2B, SRP14, ORM1, CALM2, APOA1, TXN, HSP90AB1, HLA-B, GLRX, CEBPB, SOD2, PALLD, APOH, KNG1, CFHR5, CAB39, PSMB10, RPLP2, MMP7, EIF4A2, TNS3,
CXCL10, AIMP2, SERPINC1, HSPB1, MAOA, COX5B, RPL8, PGRMC1, HSD17B6, RPL19, BAAT, HSPA9, ACTB, ALDH1L1, TMBIM4, RPL31, CREB3L3, GSTM2, TM4SF5, LAMTOR2, MGP, UBB, TIMP1, RPSA, SPARCL1,
TKT, SNORD3A, TMEM205, PRDX1, UBD, PSMC2, NDUFA1, NDUFB5, RPL35A, RPS17, ATP5F1EP2, MYL6, HINT1, ZNHIT1, NDUFA2, S100A10, HLA-H, UBA52, ODC1, PSMB3, HLA-E, SERPINA7, ASPSCR1, PRICKLE4, PFDN5,
CNDP2, STOM, HLA-DRA, HJV, SPP1, HEXB, EEF1A1, CLCN7, GPX2, F5, COX7A2L, TMED9, C4BPA, TFRC, HLA-F, AKR1C4, PLOD1, GSTK1, HSD17B4, PET100, PCBP1, PSMA6, ATP5PD, COL1A1, RPL27,
TM4SF4, RPS18, IDH1, NDUFB2, RPS15A, XBP1, AKR1C3, FTL, RPS10, SLC66A2, MDH2, HLA-DMB, NDUFB3, OAZ1, PSME2, RPS12, LCP1, ATP6V0E1, CES1, TRAM1, SNORD3D, MRPL24, MT1F, RPSAP9, GNS,
COX6C, SPINK1, UQCRBP1, RPL6, B2M, ZNF674, CYB5A, RPLP0, CCL16, NDUFB7, COL4A1, RASD1, LY96, CCND1, RNF181, EEF2, RPL13AP5, TMEM230, RACK1, TOMM7, CCL20, CYP8B1, CSRP2, RPS25, RPS29,
CES2, ALDH3A1, SEPTIN9, VAMP5, AHCY, PDCD6, CGNL1, SMIM14, VWF, MT1B, IFITM3, GPC3, RPS11, SACK1A-AS1, SERF2, HSP90B1, ATP5F1E, PON1, HULC, CLDN15, DECR2, RPS13, PDZK1, SEM1, CAP2,
HLA-DPA1, LAMP1, LGALS4, LASP1, SLC13A5, ATOX1, AOX1, RPS3, AGT, PAGE4, TBCA, TACC1, TOMM6, ALDH1A1, SAA1, ACTA2, HP, LEAP2, TTR, HGD, COL1A2, SLC11A2, MDH1, P4HB, HCP5,
SOD1, SDS, PSMB1, CTNNA1, RPS2, CHCHD2, TAX1BP1, RPL18A, GGH, SSR4, IRX3, RPS27, VIM, RABEPK, EMC7, TP53INP1, NOP10, MT1M, LCN2, RPS8, IFNGR1, RNA28S5, MGST2, RNA18S5, TSPAN8,
EIF3E, HLA-A, HLA-DMA, SLPI, RPL38, CLPTM1L, FGGY, DUSP3, DAZAP2, SPCS1, HLA-DRB5, MSRB1, DNAJA1, HRG, IGFBP7, ARGLU1, MYL12A, HPR, SAA2, COX7C, COX17, OST4, SDSL, IFI27, HMGCS1,
PLA2G2A, IL32, STAT2, HMGCR, RPL41, SEC11C, CES1P1, YWHAH, UPP2, LTO1, RPLP1, CDC37, GALK1, ATP5F1B, FASN, RAB5IF, CFB, TMEM59, COPA, RPS14, ATP6V0E2, CFHR2, CYP27A1, COX7A2, MYH9,
ARG1, RPL17, APOE, MT1H, EEF1G, AQP9, WBP2, SLC25A3, AKR1B10, SOX18, INSIG1, EFR3A, NCOA7, LBP

Down-regulated or lower (286):
A1CF, A2M, ACAA1, ACAA2, ACADVL, ACAT1, ACSL1, ACTG1, ADAMTSL2, ADH1A, ADH1B, ADH1C, ADH4, ADIRF, ADM, AFM, AFP, AGXT, AHSG, AKR1B1, AKR1D1, AKR7A3, AKT1, ALDH2, ALDH6A1,
ALDH9A1, ALDOB, ALDOC, ALPL, ALPP, ANG, ANGPTL3, ANGPTL8, ANP32B, AOC4P, AP2S1, APCS, APOA2, APOA5, APOC2, APOC3, APOC4, APOF, ASGR1, ASGR2, ASS1, ATF5, AVPI1, BCHE, BGN,
BHLHE40, BHMT, BMS1P1, BNIP3, C1S, C5, C6, C8B, C8G, CA2, CCN1, CCNI, CCR6, CD14, CD81, CDAN1, CDKN1A, CEBPA, CEBPD, CLEC1B, CLEC4G, COBLL1, COX4I1, CPS1, CRP,
CSRNP1, CSTB, CTSB, CXCL2, CYP1A2, CYP2C8, CYP2C9, CYP2D6, CYP2E1, CYP3A4, CYP3A5, CYP3A7, CYP4A11, DAPP1, DCN, DCXR, DDIT4, DDT, DECR1, DMBT1, DMC1, DNASE1L3, DUSP1, DUSP19, ECH1,
ECHDC2, ECHS1, EGR1, ENO1, ENO3, EPN1, ERAP2, ERRFI1, ETFDH, ETS2, F9, FBP1, FCN3, FERMT2, FMO3, FMO5, FOS, FOSB, FTCD, G6PC1, GABPB2, GADD45B, GADD45G, GAMT, GAPDH,
GBA3, GC, GDF15, GGA1, GHITM, GHR, GJC1, GLDC, GLRX5, GLUD1, GOLGA6L6, GOT2, GPT2, GSTA2, H19, H2AZ1, HABP2, HADH, HAMP, HBA1, HBA2, HBB, HGFAC, HNRNPD, HSD17B2,
ID2, IDH2, IGFALS, IGFBP3, IGFBP4, IL18, INIP, ITIH2, ITPK1-AS1, JUN, JUND, KCNH6, KLF6, KLKB1, LDHA, LDLR, LECT2, LILRB3, LIPC, LOC100128288, LOC729603, LRP3, LRRC37BP1, LRRC74BNL, LY6E,
MAP2K1, MAT1A, MBL2, MGMT, MIF, MPC1, MRPL37, MRPS6, MSH3, MST1, MT1A, MT1E, MT1G, MT1X, MT2A, MUSTN1, NDRG1, NDRG2, NDUFB8, NFKBIA, NNMT, NPC2, NPW, ORC6, ORM2,
PABPC4, PCK1, PDCD7, PDK4, PEPD, PGLYRP2, PGM1, PHGDH, PHLDA1, PHYH, PLAAT3, PLG, PLIN2, PMPCA, PPP1R15A, PPP1R3C, PRDX3, PRDX4, PRODH2, PSAT1, PTTG1IP, RAMP2-AS1, RARRES2, RBP4, RDH16,
RDH5, RGS2, RN7SK, RN7SL1, RNASE4, RND3, RPS19, RRP7BP, RXRA, SAA4, SAT2, SCD, SERPINA1, SERPINA11, SERPINA3, SERPINA5, SERPINE1, SERPINF2, SERTAD1, SHBG, SLC10A1, SLC16A12, SLC22A1, SLC25A47, SLC37A4,
SLC38A2, SLC71A3P, SLCO1B3, SMIM24, SNORD13, SOCS2, SPP2, SULT2A1, TAT, TCAF1, TCEA3, TCIM, TENT5A, TF, THBS1, TM4SF1, TMSB4X, TPI1, TRIB1, TRIB3, UGT2B10, UGT2B11, VIPR1, VKORC1, VNN1,
VTN, WDR72, XPNPEP3, ZFP36, ZGPAT, ZMAT3, ZNF430, ZNF486, ZNF549, ZNF738, ZNF876P

Study: GSE57957
